Organism: Homo sapiens
Source: Harmonizome dataset Carcinogenome Chemical Perturbation Carcinogenicity Signatures
Set type: small molecule perturbation
Association: gene-small molecule perturbation associations by differential expression of gene following small molecule perturbation
Measurement: gene expression by L1000 assay

Increased expression (77):
- TXNRD1 (thioredoxin reductase 1)
- P4HTM (prolyl 4-hydroxylase, transmembrane)
- LCN2 (lipocalin 2)
- ABCB6 (ATP binding cassette subfamily B member 6 (LAN blood group))
- CARMIL1 (capping protein regulator and myosin 1 linker 1)
- CDPF1 (cysteine rich DPF motif domain containing 1)
- UGDH (UDP-glucose 6-dehydrogenase)
- ETS1 (ETS proto-oncogene 1, transcription factor)
- HLA-DMA (major histocompatibility complex, class II, DM alpha)
- HMOX1 (heme oxygenase 1)
- CHN1 (chimerin 1)
- JADE2 (jade family PHD finger 2)
- CBR1 (carbonyl reductase 1)
- VAT1 (vesicle amine transport 1)
- NR1H2 (nuclear receptor subfamily 1 group H member 2)
- MAP7 (microtubule associated protein 7)
- ABCC5 (ATP binding cassette subfamily C member 5)
- TXNL4B (thioredoxin like 4B)
- SDHB (succinate dehydrogenase complex iron sulfur subunit B)
- PLS1 (plastin 1)
- SQSTM1 (sequestosome 1)
- TBPL1 (TATA-box binding protein like 1)
- OXCT1 (3-oxoacid CoA-transferase 1)
- BZW2 (basic leucine zipper and W2 domains 2)
- TAC4 (tachykinin precursor 4)
- STIMATE (STIM activating enhancer)
- LOXL1 (lysyl oxidase like 1)
- INPP1 (inositol polyphosphate-1-phosphatase)
- INSIG1 (insulin induced gene 1)
- SHC1 (SHC adaptor protein 1)
- CBR3 (carbonyl reductase 3)
- RAP1GAP (RAP1 GTPase activating protein)
- MAPKAPK5 (MAPK activated protein kinase 5)
- ABHD4 (abhydrolase domain containing 4, N-acyl phospholipase B)
- UBQLN2 (ubiquilin 2)
- CXCL2 (C-X-C motif chemokine ligand 2)
- DYRK3 (dual specificity tyrosine phosphorylation regulated kinase 3)
- MYLK (myosin light chain kinase)
- PSMB8 (proteasome 20S subunit beta 8)
- PHKA1 (phosphorylase kinase regulatory subunit alpha 1)
- SLC25A13 (solute carrier family 25 member 13)
- HSPA1A (heat shock protein family A (Hsp70) member 1A)
- STX1A (syntaxin 1A)
- AKR1C3 (aldo-keto reductase family 1 member C3)
- ALDH3A1 (aldehyde dehydrogenase 3 family member A1)
- KEAP1 (kelch like ECH associated protein 1)
- ADGRE5 (adhesion G protein-coupled receptor E5)
- FHL2 (four and a half LIM domains 2)
- LSR (lipolysis stimulated lipoprotein receptor)
- ANO10 (anoctamin 10)
- AKR1C1 (aldo-keto reductase family 1 member C1)
- GPC1 (glypican 1)
- SATB1 (SATB homeobox 1)
- DYNLT3 (dynein light chain Tctex-type 3)
- PPP1R13B (protein phosphatase 1 regulatory subunit 13B)
- SQOR (sulfide quinone oxidoreductase)
- PLPP2 (phospholipid phosphatase 2)
- SCRN1 (secernin 1)
- IKZF1 (IKAROS family zinc finger 1)
- PARP1 (poly(ADP-ribose) polymerase 1)
- FUCA1 (alpha-L-fucosidase 1)
- TALDO1 (transaldolase 1)
- SMARCD2 (SWI/SNF related BAF chromatin remodeling complex subunit D2)
- MYC (MYC proto-oncogene, bHLH transcription factor)
- DDX10 (DEAD-box helicase 10)
- DHDDS (dehydrodolichyl diphosphate synthase subunit)
- GSTZ1 (glutathione S-transferase zeta 1)
- GSR (glutathione-disulfide reductase)
- RRP12 (ribosomal RNA processing 12 homolog)
- GCLM (glutamate-cysteine ligase modifier subunit)
- CES1 (carboxylesterase 1)
- HEBP2 (heme binding protein 2)
- PPARG (peroxisome proliferator activated receptor gamma)
- TCTN3 (tectonic family member 3)
- KCNK1 (potassium two pore domain channel subfamily K member 1)
- GCNT3 (glucosaminyl (N-acetyl) transferase 3, mucin type)
- POLR2I (RNA polymerase II subunit I)

Decreased expression (55):
CDC20, MRPS2, PKIG, TRIB3, C5, DNAJA3, ALDOC, ZNF586, B4GAT1, COG2, TLCD3A, PPP2R5E, SLC7A5, IARS2, GTPBP8, HERPUD1, BNIP3L, FASTKD5, HMGCR, TM9SF2, FDFT1, LDHD, CCNB2, TARBP1, ZW10,
PCNA, C2CD5, OXA1L, ERBB2, TM9SF3, P4HA1, BUB1B, UBE3C, CNDP2, MRPS16, HACD3, FAT1, HMG20B, TOP2A, LAP3, HMGCS1, DDIT4, ALDH7A1, HPS6, RBM41, TENT4A, FBXL6, ESF1, TM4SF5, GNAS,
CHIC2, JMJD4, TLR4, BNIP3, GFRA1

Gene set: CRCGN013_HEPG2_24H:D09
2-chloro-p-phenylenediamine sulfate 10.0 um perturbation at 24 h in HEPG2 (Carcinogenome)
